ICOSLG
Homo sapiens, Harmonizome dataset LINCS L1000 CMAP CRISPR Knockout Consensus Signatures

inducible T-cell co-stimulator ligand.  (NCBI Entrez Gene Database, 23308)

Link: https://ncbi.nlm.nih.gov/gene/23308
Set type: gene perturbation
Association: gene-gene associations by differential expression of gene A following perturbation of gene B
Measurement: gene expression by L1000 assay

Increased expression (250):
DCXR, EIF1AY, RPA3, CDC20, CXCL12, GSTM3, DLGAP5, FASN, REG3A, PCK1, SCGB1D2, KDM5D, CD320, BIRC5, SERPINE2, CPVL, POLE2, DEFA5, CDCA4, NUSAP1, SLC37A4, KIF20A, MAD2L1, CDKN3, RPS5,
SLC3A1, UGT2B28, OIP5, PIMREG, TXNDC9, FGFR3, TMSB15A, COMMD8, CCNA2, H2AX, THAP12, TMEM126B, FBXO5, HADHA, HS2ST1, ASRGL1, TMEM38B, DEFA6, ADH5, NHS, CCNF, LRIG1, ANPEP, SPC25, CCNB2,
DHCR7, CYBRD1, GSTM2, NSG1, TYRP1, PPA2, GJA1, HAT1, ITGB3BP, SIVA1, LBR, SLC5A6, FABP1, GCAT, NTS, PRKAR2B, PRKD3, ATF1, MSMO1, GGH, ITGAE, CLCA1, LSM6, MED28, DTYMK,
AKR7A2, HMGB3, LMNB1, ACAT2, RPS4Y1, RNASEH2A, LSM2, TMEM158, RAPSN, HNMT, CNN3, TRMT5, GCA, CD52, POGLUT2, B3GNT1, TEX30, PID1, PAFAH1B3, HMMR, NME4, USP1, TCEAL9, THYN1, IMPA2,
NSL1, DEPDC1, FABP6, PTTG1, COPS4, CDC45, CLGN, NDN, ABCC4, TMX1, CCNE2, OLFM4, DLEU1, ADD3, GINS1, NEK2, FGFR1, IRX5, TTK, CENPX, EMX2, HBD, APOA1, INSIG1, C7,
CPS1, NQO2, NRGN, DCK, HPF1, CKS1B, EIF2S1, C1orf115, LGR4, MCM6, PDGFRA, DNAJA3, CA2, MME, CDC7, KIF15, GSTM1, TMEM106B, FADS1, MGAM, KCNE4, NEIL3, ACP3, HSD11B1, BCHE,
CHKB, RLIG1, TMEM106C, NUDT1, ALPL, BAD, TCF21, GEMIN2, SSX2IP, AKAP7, HMGB2, SAR1B, AURKA, NDUFB6, CENPA, L1TD1, PTGER3, CDKN1B, ANP32E, CDC42EP3, ARG1, SOCS5, GTSE1, PRDX2, EFCAB11,
SUB1, DNTT, NETO2, PARPBP, FOXM1, SNRPG, TIMM22, PPP2R3C, PAK1IP1, WT1, LIG1, MED7, PFDN5, CD36, LST1, TFDP1, CRIP2, PPIH, EIF4E, EMC9, PLPP3, ACTL6A, SLC25A15, SETMAR, REG1B,
RASGRP2, SCUBE2, SLC4A4, DEFA4, CEBPA, ASF1B, SLC2A4RG, PRIM1, C1QBP, SUV39H1, TMEM14B, AIMP1, APOC3, CHEK1, PSRC1, CNOT9, NPY, CDCA3, SPA17, ESD, CTSG, MCUB, CRYM, POLR2G, UBE2C,
ELOVL6, GLB1L2, HMBS, DDX3Y, GINS2, WDR12, CYP3A4, TSPYL5, ADI1, ATRAID, PIK3C2B, ANKRD49, RAD51AP1, SKP2, CDC25C, AZF1, KIF18A, RAD54B, RCAN1, AHCY, ZBTB18, COQ2, PAK1, TMEM168, AKR7A3

Decreased expression (249):
SLPI, GPRC5A, KRT17, HSPA1A, SIK1, FN1, CXCL8, LAMB3, XIC, ATF3, HSPB8, MXRA5, MET, TNFSF10, KRT14, CDKN1A, S100A11, SPRR3, CD14, CCN2, KRT13, S100P, TACSTD2, IFI27, ABCG1,
MMP7, MTUS1, TM4SF1, CRYAB, EMP1, C3, DKK1, KRT7, SLC6A14, IL32, BTG2, HSPB1, VAMP8, AIM2, MGP, ALDH1A1, CD163, NAMPT, GCNT3, HMOX1, IKBKE, MYOF, IL1RN, TSPAN1, BMP2,
KRT6A, H2BC5, GBP2, KLF6, RELB, ZBED2, TGM2, TRIM29, ALOX5AP, SERPINB5, EPHA2, SAT1, NPIPB3, HSPA6, HERPUD1, CTSL, LIMCH1, RGCC, AKR1B10, TIPARP, SERPINA1, S100A2, ABLIM1, NDRG1, JUNB,
KYNU, SAMD9, PLK2, SLC2A6, KLK10, LAMC2, CD55, ASNS, HLA-DQA1, INPP4B, BMP4, PIEZO2, AMIGO2, NEAT1, IGF2R, DHRS2, TCN1, MGLL, TGFA, C1QA, CLTB, RAB11FIP1, HBEGF, IGF1R, DOCK9,
AOPEP, CUX1, TNNC1, SLC31A2, PPP1R15A, PI3, CXCL5, KRT6B, AKAP9, EGFL6, CHI3L2, EGR1, SCPEP1, CTSH, GABARAPL1, TCIM, FOSB, PERP, FHL2, TMEM176B, RBM34, GPR87, VSIG4, ZNF185, TENT5A,
NT5C2, H2BC12, CFB, GSN, SPRR1B, MFSD1, BCAS1, CHGB, DST, DNAJB2, PEG10, MCL1, NRCAM, SORBS2, CDA, DUSP5, CREB3L2, SERPINB1, CEACAM7, FMOD, NPC1, L1CAM, KRT5, MYO6, PALLD,
MACF1, RND3, AK1, NR4A2, EPS8L2, TTN, MUC5B, PMEPA1, PARP12, SPATS2L, P4HA2, SLN, SOD2, ATP9A, TLR2, MVP, ACKR3, GOLGB1, FNDC3B, IGFBP6, NNMT, C1S, SCEL, TFPI2, DYNLL1,
WIPI1, OLFML2A, KLF4, DDX3X, AMPD3, WARS1, PDZK1IP1, PFKP, GADD45A, RNF128, PRNP, GALNT2, OGA, KRT19, ASS1, ITGA3, H2AC6, GPX2, AMOTL2, KDM6A, TRIM16, THBS2, HK2, ZKSCAN1, PODXL,
CTSB, TCAF1, MAST4, PTK2, PKD1P1, IRS2, NTRK2, PAM, TPPP3, INHBA, POLDIP2, AKAP12, HSPA5, MAP4K4, DSTN, GRK5, PROM1, STEAP3, ECM1, MLLT11, ID1, DNAJC12, BCL3, FBXW12, NFKBIA,
HSPH1, COBL, KLHL24, PLAUR, LITAF, CEACAM5, RFTN1, YBX3, S100A10, SPRR2B, IL6, IGF2BP3, TESC, GALNT12, TUFT1, SEC14L1, C1QB, LYPD3, TNFAIP2, APOL1, LAMA3, MARCO, SEL1L3, ASAP2
